Organism: Rattus norvegicus
Source: Enrichr library TG GATES 2020
Set type: genes differentially expressed in rat or human cells and tissues after a compound
Resource: https://toxico.nibiohn.go.jp/english/

Genes (254):
Hdc, Med13, Zfyve1, Ccsap, Reep1, Gpt2, Lmo7, Zswim9, Acat2, Mfsd2a, Cadm1, Nova2, Satb2, Hexim1, Esm1, Ca3, Cdc73, Copz2, Ttpal, Zfp84, Snrnp25, Ppp3cb, Il7r, Rnf144a, Tfrc,
Resp18, Ppfibp2, Bpgm, Pogk, Rora, Trak2, Nim1k, Ca2, Mapkapk2, Cep152, Bcl3, Mx1, Foxa3, Arap2, Atp8b1, Tiparp, Dhx58, Rbpj, Rtn4rl1, Tsku, Lrp3, Nr1d2, Ccn2, Lipa, Usf2,
Elovl6, Fgl1, Mx2, Ccnf, Eif2ak2, Crybg2, Slfn5, Slc6a1, R3hdm2, Sik1, Irf2bp2, Gcnt4, Lbp, Rnf31, Lmcd1, Adh4, Gfra1, Nampt, Fam89a, Fgl2, Bhlhe40, Hbb-b1, Marveld1, Erg28, Hacl1,
Slco1b2, Akap5, Frg1, ALDR5, Igfbp2, Hrk, Vps37b, Irf9, Sfi1, Adora1, G0s2, Ivns1abp, Setd5, Cmya5, Lgals9, Trim36, Icam1, Nutf2, Clec4a3, C2h4orf46, Gpat4, Ccdc85c, Zfp618, Fbxo46, Mtmr7,
LOC102548267, S1pr2, Plekha6, Baz1a, Slc25a25, Lpin1, Tnfrsf11b, Ppp1r3b, Pi4k2a, Nrep, Ms4a6a, Hes6, Zfp385a, Skil, Scrn1, Pxmp4, Slc17a3, Ifih1, Tor3a, Oas1a, Slc22a8, Sox17, Usp2, Nr3c1, Sowahc,
LOC100912602, Sltm, Phlda3, Cyp1a2, Plscr1, Irf7, Sh3yl1, Simc1, Gsta3, Otub2, Phf20l1, Inhba, Tirap, Naprt, Nupr1, Tpd52, Gimap4, LOC100366216, Gin1, Slc7a5, Clec2l, Lpl, Rsrp1, Apol9a, Helz2,
Oasl2, Cyp4a8, Atrx, Trim5, Psmb10, RT1-CE5, Arrdc3, Ppp2r2a, Snx11, Trim24, Kcnj15, Sh3gl3, Atp2c1, Acp3, Uba7, Arl6ip1, Cybb, Atp6ap1l, Gls2, Rab11fip5, Ip6k2, Cdc14a, Serpina7, Echdc1, Zmym5,
Nox4, Tfcp2l1, Fcgr3a, Inhbe, Chd1l, Pcsk6, Pabpc1l2a, Ier5, Sult2a6, Rasgef1b, Abca8, Tm7sf2, Psat1, Frat2, Slc13a4, Fez1, Proser1, Paip1, RT1-S3, Ackr4, Prlr, Cyp1a1, Tulp2, Ugt2b34, Ly6e,
Cyb561, Rchy1, Apol7a, Sh3bgrl, Slfn3, Cxcl13, Nectin2, Akr1b7, Gpam, Crem, Abtb3, Txndc5, Rcan1, Csrp2, Irs2, Sall1, Omd, Prpf38b, Anxa3, Ncam2, Cpt1a, Hao2, Pm20d2, Ifrd1, Plek,
Actn1, Btg2, Dtnb, Fgfr2, Per2, Stx18, Polg2, Pik3c2g, Gpr68, Igfbp1, Gucy1b2, Ptprc, Rhpn2, Plaat3, Il13ra2, Abcg8, Ifit3, Rbm39, Pdzrn3, Pdzph1, Msra, St3gal1, Ncdn, Prxl2b, Prkaa1,
Cux2, Bkgd, Haus4, Tgfa

Gene list: 28d TEO
